Organism: Homo sapiens
Source: Enrichr library L1000 Kinase and GPCR Perturbations
Set type: genes differentially expressed after knockdown, knockout, mutation or overexpression of the named gene
Resource: https://clue.io/

Up-regulated or higher (300):
ABCC5, ACTL7B, ADAM18, ADARB1, ADCYAP1R1, ADGRB3, ADM, ADPRM, ADRA1B, AGAP2, ALDOC, ALX3, ALX4, APC, ARL4D, ASIC2, ASMTL-AS1, ATAD5, ATF2, ATG3, ATP2B3, AVPR1A, AVPR2, BCL2, BEGAIN,
BMPR2, C2CD3, CACNA1G, CACNA1I, CAPN5, CASP2, CASS4, CCDC30, CDH15, CEACAM4, CEBPE, CEND1, CFAP410, CGREF1, CHEK2, CHKA, CHRNA2, CHRND, CHRNE, CNGA3, CORO7, CRHR1, CRX, CRYBA2, CSF2RA,
CSNK1E, CST5, CSTF3, CTRL, CYP1B1, DDIT4, DENND1A, DHRS7, DLGAP2, DPM1, DPP8, EFNB1, EFR3B, ELAC2, ESPN, ESRRG, FASTKD2, FGF21, FIG4, FLJ20712, FLRT2, FOXN3-AS2, FSCN2, FSTL4, FXR1,
FZD3, FZD5, GAPDH, GDF9, GFM1, GFRA2, GHRH, GIMAP4, GIP, GIT2, GJA4, GLE1, GOLGA6A, GPR25, GPR45, GRIK5, GSDMB, H2AC18, H4C13, HAAO, HCG4B, HCG9, HCN4, HDAC11, HDC,
HES2, HEXA-AS1, HIC1, HILPDA, HNRNPF, HOXA3, HOXB3, HPS1, HRH4, HTR2C, HTR5A, HYDIN, IBA57, ICAM3, IFNW1, IL17A, IL17B, ING1, INTS3, IRGC, ITGAL, JHY, KAT8, KAZN, KCNAB2,
KCNC2, KCNG1, KCNJ5, KCNK10, KCNK13, KCNQ1, KCNV2, KCTD15, KIAA0513, KIF25, KLF12, KLF17P1, KLHDC8A, KLHL9, KPNA5, KRT19P2, KSR1, L3MBTL1, LANCL2, LCOR, LIM2, LOC100506571, LPAR4, LRFN4, LUZP2,
MAD2L1BP, MAP3K4, MAPK4, MARCHF5, MASP2, MATN1, MC3R, MID1IP1, MORF4L2, MRAS, MRPS11, MSI1, MSTN, MTAP, MUC3A, MUC6, MYCN, MYO7A, MYOG, MZF1, NAIP, NCAPH2, NCF1C, NDUFAF7, NEURL1,
NFKBIB, NGB, NPFFR1, NPR3, NR0B2, NTN3, NUDT7, NUP50, NXF2, OGFOD2, OPRL1, OR2H2, OR7A10, OR7A17, OR7C1, P2RY6, PCCA, PCDHGA3, PCNX2, PDE4DIP, PDX1, PGK2, PHC3, PHF7, PIBF1,
PIK3R2, PIWIL2, PKDREJ, POLR2A, PPP1R3C, PRDM11, PRDM16, PRDM8, PSMD5, PSORS1C1, QTGAL, RADX, RASGRF1, RAX, RBM17, REL, REPS1, RFXAP, RNASEL, RNF24, ROBO4, RORB, RPAIN, RPGRIP1, RPL14,
RREB1, S100A12, SARDH, SART3, SCAND2P, SEMA7A, SERPINI1, SFMBT1, SH3GLB1, SIRT7, SLC18A3, SLC1A7, SLC24A1, SLC27A2, SLC39A9, SLC4A5, SLC5A7, SLC68A1, SLC6A11, SLC6A2, SLCO1A2, SLIT1, SMG7-AS1, SMIM8, SNCA,
SNRPN, SOCS3, SOCS7, SOX21, SOX5, SPIDR, SPOUT1, SPTB, SUB1, SUMO3, SUV39H2, SYT12, SZT2, TAB1, TAS2R14, TAS2R4, TBR1, TBX10, TLX2, TMEM209, TMOD2, TNFSF9, TRAF3IP3, TREM1, TRIM15,
TRIM26, UCHL5, VSX1, WAPL, WARS1, WARS2, WDR25, WDR41, WIZ, WNT3, WNT4, XYLB, YEATS4, ZBED4, ZBTB40, ZBTB7C, ZC3H14, ZC3H7B, ZFHX2, ZMIZ2, ZNF304, ZNF518A, ZNF562, ZNF614, ZNF711

Down-regulated or lower (300):
RND3 DNAJB12 IMPG2 CAPZB CREB5 PRKCA SLC2A6 TCF3 KRT18 CD9 SVIL H2BC14 ARHGDIB LPAR3 ACP2 CMPK1 TAGLN THBS3 TRIM48 HRC PTMA PKN1 POLL NDUFA10 TACC1
SERPINF2 BTN1A1 MIOS CYP2U1 MRPL4 HS1BP3 NRL NPTX2 MINAR1 PAGE4 CMAS NAGLU IRF2 LGALS1 DNASE2 ADAM9 FGF3 ZNF91 DNAH2 RNF5 CRYBA1 SIPA1 FAIM2 OTUB2 CCN1
NXN PEX14 ITSN1 SCGB2A1 AP4M1 DARS2 MPL RPS4X HTR1D FKBP4 POMT1 DUSP11 EIF3G STXBP5L RPAP1 AVEN NABP2 TNNI3 ADH1A RPS3A CFHR5 KCNMB1 DNM1 CLCN2 FSHR
ITGA3 GNAZ TMEM176B STK3 UGP2 ZNF550 SLC17A1 DRG2 MLF2 FSD1 MRE11 TUBG1 POPDC2 C16orf95 RECQL QPCT LARGE1 TTLL4 MMP27 ADRM1 NDUFA13 PAX9 RMDN3 SMARCB1 PSMA1
SNX7 HNF1B CD96 RPL39L KCTD2 ANXA2 ANK1 EXO5 TUBB6 PPIB PSMB6 KIF14 RRH TSG101 RPL7A SFRP4 INO80B LRRC8E ASIC3 CCN2 E2F1 LOC100506469 UTP14A HOXB2 FASTK
NPPC CT55 SHC1 TRAIP LPAL2 HOXB9 THEM6 P3H2 IL11RA CIAO3 SCN10A OR1A1 SERPINH1 A2M MED8 USF2 SLC30A5 LAT2 NCLN POLR2L CASKIN2 EMC9 RNF38 MGST3 TAAR5
KDM8 PHF20L1 HAND1 HEBP2 DZIP3 VIM FOXM1 EXT2 LIMK1 IGHV5-78 DKFZP434C153 RPSA PANK2 SDC1 PDIA6 ARHGEF5 CD160 MBD3 CACNA1A HAS2 PHB2 MYF5 CLUHP3 GJA1 PTGDS
PLEKHO1 TSPAN4 MC1R ESYT1 MCM2 CCDC86 PCNT APEH BLTP2 RPL9 GMPS CCNE2 ZNF532 AMIGO2 ANKRD26 GYPB TRMT5 LRP8 NUP85 CAPN7 DLX6 SPON2 DHRS12 ZDHHC4 RAD54L2
TMEM127 MSN HABP4 CFTR RAN ADGRA2 COQ3 ZWINT TIGD6 BLOC1S1 NRDC SACM1L B3GAT3 PEX5L ATP5PD CDKN2A MAGEC3 ITGA9 TMF1 HOXD1 CDCA8 UTP11 ESD RNFT1 CYP2C19
VPS35L SDC4 NDE1 ZNF480 SLC14A2 CRYBG1 ITCH SLAMF8 ARL3 PYGO1 SRP14 TOP3A LOC730227 APOO TULP4 FARP1 PPP1R13B SEZ6L2 RNF123 ZNF211 DCAF11 LAPTM5 GPT RPS24 SAR1A
MYO1C NDST4 PBOV1 TMEM151B PRODH2 PUF60 KIR2DL1 SNTB2 ETNK1 PNPLA6 ZNF771 TSPO2 OR2J3 PRRG2 PRDM5 PXDN VEGFB MEST MT2A RPL11 IL3 MFGE8 FTSJ1 VPS39 GNAS
EFCC1 QRICH1 ZHX3 ASRGL1 CCL27 ZNF83 RPS13 LMAN1L CCSER2 TIMELESS SLC25A1 KRTAP5-9 GSTT1 ACADVL ILK LRFN3 PFN1 TRAV8-3 TAF13 FXYD6 ARIH2 VOPP1 CD63 LAMB4 LINC00474

Set: CDK6 knockdown 96h HA1E
